Organism: Homo sapiens
Source: Harmonizome dataset LINCS L1000 CMAP Chemical Perturbation Consensus Signatures
Set type: small molecule perturbation
Association: gene-small molecule associations by differential expression of gene following small molecule perturbation
Measurement: gene expression by L1000 assay

Increased expression (1):
PNLIPRP2

Decreased expression (2):
- IKZF1 (IKAROS family zinc finger 1)
- NFATC3 (nuclear factor of activated T cells 3)

Set: BRD-K38891183
